Organism: Homo sapiens
Source: ChEA3 benchmark signatures
Content: genes that go up after a single transcription factor is knocked out, knocked down or overexpressed (GEO study)

Genes (234):
ACTB, ACTG1, ADA, ADD3, ADRB2, AHSP, AKR1C3, AMD1, ANKRD28, ANP32B, ANXA1, ARL6IP1, ATP1B1, ATP2B1-AS1, BCAT1, BCL11A, BLNK, BLVRB, BNIP3L, C1QTNF4, CA1, CCNG1, CD14, CD34, CD36,
CD44, CD74, CD99, CDC42, CFD, CFL1, CKLF, CPA3, CPVL, CSF1R, CTSH, CTSS, CXXC5, DBI, DCAF6, DDIT4, DEFA3, DENND10P1, DNTT, DPYSL2, DUSP6, DUT, EEF1A1, EEF1A1P9, EEF1D,
EGR1, EIF4A1, EMB, EPB42, EPS15, EVI2A, F13A1, FAM117A, FAM30A, FCER1A, FIS1, FOS, FOSB, FXYD5, GABARAP, GDI2, GIMAP2, GLIPR1, GNAI1, GPX1, GUCY1A1, GYPC, H1-0, H2BC8, H3-3B,
H3P6, HBA1, HBD, HBG2, HBM, HCST, HINT1, HLA-A, HLA-DMA, HLA-DMB, HLA-DPA1, HLA-DQB1, HLA-DRA, HLA-DRB1, HLA-DRB5, HMGB1, HMGB2, HMGN3, HNRNPA1P10, HNRNPH1, HNRNPK, HOXB2, HOXB3, HSPA8, IDH1,
IER2, IFITM1, IFITM3, IRF8, ITM2A, ITM2B, ITM2C, JUND, KIT, KLF6, KTN1, LAMTOR1, LAPTM4B, LDHA, LDHB, LGALS3BP, LMO2, LPAR6, LYZ, MAGED1, MAN1A1, MCL1, MGST1, MIR155HG, MPO,
MRC1, MSN, MT-CO1, MT-ND4, MXI1, MYADM, NCOA4, NCOA7, NEAT1, NIBAN1, NKX2-3, NME7, NPM1, NPR3, P2RY14, PCLAF, PCNA, PEBP1, PIM1, PLAC8, PLAGL1, PMAIP1, PNRC1, PPIB, PROK2,
PROM1, PSMA6, PTGES3, RAB13, RAB31, RAB8A, RACK1, RNASE6, RPL11, RPL13AP6, RPL15, RPL21, RPL26, RPL27A, RPL29, RPL34, RPL36A, RPL37A, RPL39, RPL41, RPL5, RPL6, RPLP1, RPS12, RPS13,
RPS14, RPS14P3, RPS18, RPS20, RPS21, RPS27, RPS27A, RPS29, RPS3A, RPS4X, RPS4Y1, RPS6, RPSA, S100A8, SCHIP1, SCRN1, SELENOP, SELL, SERPINB1, SH3BGRL3, SLC25A39, SLC38A1, SLC38A2, SLC4A1, SMAD1,
SMIM3, SOD1, SORL1, SPARC, SPINK2, STAB1, STOM, STRADB, SUCNR1, SUMO2, TALDO1, TGFBI, TIMP1, TKT, TMEM123, TMSB10, TNFSF13B, TPT1, TRAK2, TRBV27, TSPAN13, TUBA1B, TUBA1C, TUBB, TUBB4B,
UBE2E2, UCP2, UHRF1, VCAN, VIM, WASF1, XBP1, YWHAQ, ZBTB8A

Experiment: KMT2A CHROMTRANSLOC HUMAN GSE15013 CREEDSID GENE 1506 UP
